Organism: Rattus norvegicus
Source: Enrichr library DrugMatrix
Set type: genes differentially expressed in rat or human cells and tissues after a compound
Resource: https://ntp.niehs.nih.gov/drugmatrix/

Up-regulated or higher (324):
Abcb10, Abcf2, Abtb1, Acly, Acp5, Acta2, Adprs, Aif1, Akr1a1, Alad, Alox15, Alox5ap, Amfr, Anapc15, Anapc5, Apeh, Aph1a, Apoa1, Apoe, Arf5, Arhgdib, Arl4a, Arpc1b, Asns, Atg101,
Atp1b3, Atp5f1a, Atp5f1c, Atp5f1d, Atp5pb, Atp6v0b, Atp6v1c1, Atp6v1f, Bap1, Bcas2, Bloc1s2, Bnip3l, Bola3, Bri3, Bsdc1, Btf3, Btg2, C1qa, C1qb, C1qc, Capg, Carhsp1, Cbll1, Ccz1, Cd1d1,
Cd302, Cd63, Cdc25b, Cdc42, Cdc42ep3, Cdkn3, Cdr2, Ciao2a, Cib1, Cks2, Clec4a3, Cma1, Cmpk2, Cmtm7, Cndp1, Cnn2, Cnot8, Col10a1, Col1a1, Col9a2, Cops9, Copz1, Coq7, Cotl1, Cox14,
Cox7a2l, Cox7b, Coxfa4l3, Cpeb4, Cpne3, Creg1, Cstb, Ctdsp1, Ctse, Ctsh, Ctss, Cxcl12, Cyb5a, Dazap1, Ddx39a, Degs1, Dek, Dhrs1, Dpp7, Dynll1, Eef1b2, Eef1g, Eif2s1, Eif2s2, Eif3g,
Eif3h, Eif4g2, Emb, Erp29, Ewsr1, Ezh1, Fam111a, Fam117a, Fam89b, Farsb, Fbl, Fbxo9, Fcf1, Fcna, Fcnb, Fermt3, Fmnl1, Fth1, Gadd45a, Gars1, Gbe1, Gclm, Gda, Git2, Gpc1,
Gpnmb, Gpsm3, Grn, Gtf3c1, Gtpbp2, Gypc, H2ax, H2az2, Hbs1l, Hck, Hemgn, Hipk1, Hmox1, Hnrnpf, Hp, Hspa5, Hspa8, Ibsp, Idh3g, Ifrd2, Il16, Ints13, Ipo7, Isca1, Itm2c,
Kcnn4, Kdelr1, Khk, Kifc1, Pnp, Lamp1, Lamtor2, Lamtor4, Larp4b, Lcn2, Lcp1, Ldha, Lgals3bp, Lilrb4, Limd2, Llph-ps1, LOC100910973, LOC120101643, LOC366772, LOC498277, Lrg1, Lsp1, Lyl1, Lyz2, Maf1,
Map4k2, Mkrn1, Mmp9, Mob2, Mpp1, Mrpl18, Mrps16, Mrps25, Msrb1, Mxd3, Nap1l1, Nap1l4, Ncaph2, Ndufa5, Ndufb8, Ndufs7, Nit1, Nkg7, Nob1, Npc2, Nsun2, Nxt1, Ostf1, Oxa1l, Pcolce,
Pecr, Pgghg, Pglyrp1, Phospho1, Pik3cd, Plac8, Plbd1, Plcl2, Polr2i, Ppp1ca, Ppp1cc, Ppp1r12c, Prdx2, Prex1, Prg2, Prkd2, Psma1, Psma2, Psma4, Psma6, Psmb10, Psmb9, Psmd13, Psmd3, Psmd4,
Psme4, Ptp4a3, Ptpa, Ptpn18, Puf60, Pycard, Rab11b, Rab4b, Raly, Ran, Rasa3, Rassf5, Rbm3, RGD1561181, Rhog, Rnaset2, Rnf10, Rnps1, Rpl10a, Rpl12, Rpl23, Rpl29, Rpl32, Rpl35a, Rpl39,
Rpl6, Rpp30, Rps11, Rps17, Rps20, Rps3a, Rps5, Rps6, Rraga, Rrm1, Rsad2, RT1-Da, RT1-DMb, S100a4, Sae1, Sdf2l1, Sdhb, Selenop, Septin2, Serp1, Sft2d1, Slc16a1, Slc66a2, Smad5, Smim14,
Snrnp40, Snrpb, Snw1, Sparc, Spc24, Spp1, Srd5a3, Srrm2, Srsf5, Stmp1, Swi5, Tacc3, Taldo1, Tars1, Tbca, Tfdp1, Tfrc, Tgfbr1, Tmbim6, Tmcc2, Tmem222, Tmem256, Tnip1, Tpt1, Trak2,
Trappc1, Trir, Tsc22d1, Tspan3, Tspan8, Tubb4b, Tyrobp, Ube2b, Ube2f, Ubqln4, Ubxn6, Ucp2, Urah, Usf2, Usp5, Usp7, Vps29, Vps4a, Vsir, Wdr45, Ybx1, Ypel3, Ypel4, Zmat2

Down-regulated or lower (276):
Abcb6, Abhd14b, Abtb2, Acyp1, Adora1, Adora3, Adra1b, Adra2b, Ahcy, Ahdc1, Akap4, Alpk3, Ankrd10, Ankrd13c, Anp32e, Anxa1, Ap1s2, Ap2m1, Araf, Arf4, Arhgap21, Arhgap8, Arl5c, Asic3, Asxl1,
Tat, Atp1a3, Atp5mc1, Atp5mc3, Atp6ap2, B3GNT1, Baat, Banf1, Bpgm, Bst1, Bzw2, Calm2, Capn15, Casp2, Ccl6, Ccng1, Ccr5, Cd37, Cd53, Cdk1, Cdk11bl1, Cdk19, Cdkn2c, Cfl1, Cggbp1,
Chst10, Clcn1, Clk4, Cnp, Copb2, Cops4, Cr1l, Crmp1, Ctbp1, Cxxc5, Cyp1b1, Dapk1, Ddx42, Ddx54, Diaph1, Dnajc9, Dnmt1, Dusp2, Dusp7, Ebf1, Eif4e, Eif5, Eif5b-ps1, Emc10, Faap24,
Fbxw5, Fgl2, Flna, Fmnl3, Foxa3, Gatad2b, Ghdc, Glcci1, Gldc, Glod5, Gmfg, Gpbp1, Gphn, Grik5, Gripap1, Grpr, Gsta2, Hal, Hand1, Haus4, HIAT1, Hmga2, Hmgn1, Hmgn3, Hnrnpk,
Hnrnpm, Hp1bp3, Hpn, Hrk, Imp4, Inhbe, Ip6k1, Itpa, Ivns1abp, Jchain, Jun, Katnbl1, Kcna2, Kcnt1, Kmt2b, Lage3, Ldhal1, Lig4, LOC685548, Lrrc41, Ly6g6c, Macroh2a1, Mag, Map2k5, Mgat1,
Mgat3, Mgst1, Mknk1, Mmgt2, Mmp2, Mrpl21, Mrps5, Msl2, Mxd4, Myh9, Ncapd2, Ncoa3, Ndel1, Ndrg1, Ndufb11, Cbfb, Nipsnap1, Nlgn2, Notch2, Nptxr, Nrbp1, Numb, Nup107, Orm1, Osbpl9,
P2rx2, Pabir1, Pacc1, Pan3, Papss1, Pcbp1, Pcmtd2, Pcsk7, Pcyt1a, Per1, Phb2, Pip5k1c, Pkd2, Pklr, Plat, Pld2, Popdc2, Ppm1f, Ppp1cb, Ppp4r3a, Prph, Prps1, Prpsap2, Psmb3, Psmc2,
Psmd2, Ptpn6, Ptpn7, Pts, Rab27a, Rab43, Racgap1, Rack1, Rai14, Rbbp7, Rbis, Rbm10, Rbm39, Rbm8a, Rgr, Rhoc, Rmi1, Rpl10, Rps10, Rps15, Rps19, Rps8, Rpsa, Rrp7a, S100b,
Sars1, Scn4a, Sdcbp, Septin5, Serbp1, Serpina3m, Serpini2, Sh2b1, Slc14a2, Slc30a9, Slc40a1, Slc6a18, Slk, Slpi, Smc3, Snrpel1, Son, Spon2, Sptbn1, Srgn, Srsf11, Ss18, Stag1, Stard7, Stk10,
Stmn1, Stt3b, Suox, Syvn1, Tacr1, Taf11, Tagln2, Tardbp, Tbce, Tcp1, Tfg, Thada, Thpol1, Tjap1, Tk1, Tmed7, Tmed9, Tnf, Tnfsf12, Tollip, Tomm22, Top1, Topbp1, Trappc13, Ttyh3,
Tuba1b, Txn1, Txnip, Uba2, Ubl3, Grp, Uhrf2, Urod, Usp14, Usp2, Usp33, Vamp2, Vdac2, Vdac3, Vipr1, Vps51, Xpo1, Xpo7, Ybx3, Ywhah, Zc3h15-ps3, Zfp260, Zfp36l1, Zfp36l2, Zfp787,
Zfx

Set: Penicillamine-852 mg/kg in Water-Rat-Bone marrow-5d
